Organism: Homo sapiens
Source: Enrichr library LINCS L1000 Chem Pert
Set type: genes differentially expressed after treatment with a drug or compound
Resource: https://clue.io/

Up-regulated or higher (77):
- CASP6 (caspase 6)
- PATJ (PATJ crumbs cell polarity complex component)
- CA14 (carbonic anhydrase 14)
- ATN1 (atrophin 1)
- EI24 (EI24 autophagy associated transmembrane protein)
- BATF (basic leucine zipper ATF-like transcription factor)
- RAD50 (RAD50 double strand break repair protein)
- BTN3A2 (butyrophilin subfamily 3 member A2)
- COL11A1 (collagen type XI alpha 1 chain)
- APEH (acylaminoacyl-peptide hydrolase)
- GNAI3 (G protein subunit alpha i3)
- MAP2K2 (mitogen-activated protein kinase kinase 2)
- MAB21L1 (mab-21 like 1)
- MEIS3P1 (Meis homeobox 3 pseudogene 1)
- ADH5 (alcohol dehydrogenase 5 (class III), chi polypeptide)
- CLEC4A (C-type lectin domain family 4 member A)
- ENTREP3 (endosomal transmembrane epsin interactor 3)
- ACAA2 (acetyl-CoA acyltransferase 2)
- CCND2 (cyclin D2)
- VCAM1 (vascular cell adhesion molecule 1)
- GRIK1 (glutamate ionotropic receptor kainate type subunit 1)
- CARMIL1 (capping protein regulator and myosin 1 linker 1)
- ODR4 (odr-4 GPCR localization factor homolog)
- DSG2 (desmoglein 2)
- LHCGR (luteinizing hormone/choriogonadotropin receptor)
- DENND5B (DENN domain containing 5B)
- PSMB10 (proteasome 20S subunit beta 10)
- CLPX (caseinolytic mitochondrial matrix peptidase chaperone subunit X)
- ATXN10 (ataxin 10)
- EP400 (E1A binding protein p400)
- BCL7C (BAF chromatin remodeling complex subunit BCL7C)
- AMDHD2 (amidohydrolase domain containing 2)
- CAPN10 (calpain 10)
- APRT (adenine phosphoribosyltransferase)
- CERS4 (ceramide synthase 4)
- DR1 (down-regulator of transcription 1)
- ZWINT (ZW10 interacting kinetochore protein)
- NBR1 (NBR1 autophagy cargo receptor)
- DCPH1 (damage control phosphatase 1)
- CA4 (carbonic anhydrase 4)
- ZNF821 (zinc finger protein 821)
- POU3F2 (POU class 3 homeobox 2)
- MTMR7 (myotubularin related protein 7)
- CIZ1 (CDKN1A interacting zinc finger protein 1)
- AP1S1 (adaptor related protein complex 1 subunit sigma 1)
- DECR2 (2,4-dienoyl-CoA reductase 2)
- CDC45 (cell division cycle 45)
- DDX52 (DExD-box helicase 52)
- ARID5B (AT-rich interaction domain 5B)
- ZXDB (zinc finger X-linked duplicated B)
- FOSL2 (FOS like 2, AP-1 transcription factor subunit)
- SYK (spleen associated tyrosine kinase)
- PNP (purine nucleoside phosphorylase)
- DLGAP4 (DLG associated protein 4)
- PLCE1 (phospholipase C epsilon 1)
- TAF1A (TATA-box binding protein associated factor, RNA polymerase I subunit A)
- BTF3P11 (basic transcription factor 3 pseudogene 11)
- NCR3 (natural cytotoxicity triggering receptor 3)
- WSB1 (WD repeat and SOCS box containing 1)
- DKFZP434A062 (uncharacterized LOC26102)
- RAB3GAP2 (RAB3 GTPase activating non-catalytic protein subunit 2)
- CALU (calumenin)
- GTF2H2B (general transcription factor IIH subunit 2B (pseudogene))
- DHRS12 (dehydrogenase/reductase 12)
- HDAC6 (histone deacetylase 6)
- LMAN2L (lectin, mannose binding 2 like)
- ADCY9 (adenylate cyclase 9)
- CYP1A2 (cytochrome P450 family 1 subfamily A member 2)
- CTSA (cathepsin A)
- ITGB5 (integrin subunit beta 5)
- CLTA (clathrin light chain A)
- FAM174C (family with sequence similarity 174 member C)
- ETV2 (ETS variant transcription factor 2)
- CBFA2T2 (CBFA2/RUNX1 partner transcriptional co-repressor 2)
- NPHP4 (nephrocystin 4)
- NOTCH1 (notch receptor 1)
- COCH (cochlin)

Down-regulated or lower (29):
ADGRB1, ADGRE3, ARHGAP25, ATP5MG, ATP6V1D, BAHD1, CD164, CDV3, CEP131, CHD7, CMAS, CREBBP, CREBZF, CYB561, EED, FKBP4, GIP, GPC4, GPX7, H3C11, ICAM3, IL27RA, PIP4K2B, QTGAL, RPS6KA1,
TFDP1, TXNL4B, VIPAS39, ZNF232

Set: CPC014 MCF7 6H-s1042-10.0
